Organism: Rattus norvegicus
Source: Enrichr library DrugMatrix
Set type: genes differentially expressed in rat or human cells and tissues after a compound
Resource: https://ntp.niehs.nih.gov/drugmatrix/

Up-regulated or higher (188):
Abcf1, Adm, Adora3, Amigo3, Ap1ar, Apoc1, Arf4, Arfgap3, Arl8b, Armcx3, Atf3, Atg101, Atp1b3, Atp6v0b, Atp6v1a, Atp6v1c1, Bag2, Brd2, Btf3, Btg2, Btg3, Ccl2, Ccng1, Cd44, Cdr2,
Chka, Chmp5, Chordc1, Cib1, Clta, Clu, Cops4, Cops9, Creld2, Cstb, Cycs, Cyp51, Ddx1, Ddx24, Ddx27, Dennd5a, Dnajb6, Dnajb9, Dnajc3, Dot1l, Eef1b2, Eif2s2, Eif3a, Eif5, Etf1,
Fam32a, Fbxw11, Fkbp11, Fndc3a, Gadd45a, Gem, Glod5, Gnb1, Golga4, Gpbp1, Grpel1, Gspt1, Haus8, Hbs1l, Herpud1, HIST1H4B, Hmga2, Hmox1, Hspa5, Hspa8, Hspb8, Hspe1, Ifit3, Ifrd1, Isyna1,
Jpt2, Kctd6, Klc1, Klf4, Lamtor3, LOC494529, Lrrfip2, Lsm5, Lsm8, Mag, Maml3, Manf, Map2k1, Map2k5, Mgmt, Micos10, Mmp2, Mrps18b, Mrto4, Mthfd2, Mtor, Ngdn, Nop58, Oasl, Oser1,
Pdcd2, Pdia3, Pdia4, Pdrg1, Pelo, Pgap6, Pgk1, Pgs1, Plekhb2, Plk2, Pmvk, Pole4, Popdc2, Ppa1, Ppif, Prph, Prps1, Psma1, Psma4, Psma5, Psmb7, Psmd3, Psmd4, Psmd6, Pts,
Pum3, Rab5if, Ran, RGD1565157, Rnf10, Rnps1, Rpl10, Rpl12, Rpl21, Rpl23, Rpl39, Rpl6, Rps15, Rps6, Rrp7a, Rsad2, Rybp, Sars1, Sdcbp, Sdf2l1, Sec11c, Sec22b, Sec23b, Serp1, Sf3b2,
Skap2, Skic8, Slc38a2, Slc3a2, Snrpb, Spcs3, Srm, Srxn1, Ssr2, Ssr3, Stip1, Stk10, Syvn1, Tacr1, Taldo1, Tardbp, Tatdn2, Tbpl1, Tcp1, Tfg, Timm10, Tmed2, Tmed9, Tmem39a, Tnfrsf12a,
Tollip, Trim27, Trnt1, Ttc1, Uba2, Ube2b, Uso1, Usp18, Vps51, Wbp2, Yrdc, Zc3h7a, Zfp598

Down-regulated or lower (412):
Cyb5a, Babam2, Ncln, Atp5mc3, Nrep, Akr1a1, Actl6a, Osgin1, Plbd2, Tmed10, Tpm4, Lypla2, Urod, Dpp4, Nek6, Ephx1, Pecr, Snrnp27, Cacul1, Ppp2cb, Orm1, Golga7, Cd1d1, Tmem223, Tmem147,
Pcbp1, Gtf2h5, Plin3, Mat2b, Rnls, Pgls, Acadl, Tagln, Bri3, Aifm1, C13h1orf115, Gstt3, Nit1, Comt, Cdv3l1, Palm2akap2, Rps3a, Gypc, Fcgrt, Jtb, Sorbs1, Fh, F5, Nipsnap3a, Pah,
Ugp2, Rexo2, Crot, Use1, Phb2, Mtmr11, Glod4, C18h18orf32, Cfi, Vdac2, Cyp2c22, C4bpa, Nme3, Atp5f1c, Ugt2b15, Calm3, Tmem256, Odc1, Rab17, Bsg, Nudt21, Nr0b2, Cisd1, Akr1c14, Hmgn3,
Sh3bgr, Pccb, Avpr1a, Rnase4, Cav1, Lurap1l, Pgam1, Psme2, Zwint, Rps17, Mrps12, Cdc42, Rps19, Prdx1, Slc12a7, Plcg1, Ang, Wsb2, Pdlim5, LOC685548, Fbxw5, Col18a1, Pkdcc, Gusb, Tm4sf4,
Flna, Pabir1, Spp2, Osbpl9, Dhrs1, Galnt2, UGT1A6, Tmbim6, Epcam, Sdhd, Selenbp1, Nipsnap1, Ndufa5, Rnf130, Gbe1, Lamp2, Pfdn5, Pawr, Arl6ip5, Sdf4, Rras, Rheb, Wbp1l, Cebpd, Slc40a1,
Sorbs2, Pnp, Stard10, Mpp1, Vegfa, P4hb, Armc10, Cnp, Mpc1, Stradb, Havcr1, Calm2, Selenop, Rbp1, Ndufa3, Cyp2c6, Tuba1b, Mrfap1, Tgm2, Rpl32, Smpd1, Stmp1, Atp5mc2, Ppp1cc, Abcb6,
Upb1, Srd5a1, Nme2, Ostf1, Atp6ap2, Anxa5, Dsp, Cxcl16, RGD1561181, Mrpl17, Ndufb7, Acaa2, Depp1, Serpina3n, Stap2, Acads, Cdo1, Prr13, Ubl4a, Wdr83os, Cyp1a2, Lgals3, Enpp3, Gsta2, Psmb3,
Vps9d1, Cops6, Dnpep, Dars1, Zmat2, Esd, Itih4, Nme1, Gc, RGD1564906, Lsr, Mrps16, Nap1l4, Swi5, Mrpl18, Macroh2a1, Snw1, Emc10, Tes, Cuta, Hnrnpm, Nqo1, Camk1, Sc5d, Alb,
Ninj1, Hrg, Vmp1, Ldhal1, Asgr1, Ca3, Nherf1, Ctsc, Cdh17, Sod1, Hsbp1, Wdr1, Mgst1, Mterf4, Tprg1l, Pkp2, Atp6v1f, Cd276, Selenow, Znrf1, LOC120101643, Tubb4b, Aldh3a2, Serpina10, Fads3,
Serping1, Nfe2l2, Slc4a4, Ptgr1, Mpst, Nedd4, F10, Cldn3, Egln1, Cavin3, Trappc1, Ddi2, Rpsa, Prdx2, C4bpb, Rnf128, Atp5pb, Pigr, Rps11, Mrpl30, Lamtor2, Dstn, Lcn2, Nit2, Hnrnpk,
Ybx3, Lyplal1, C1qbp, Fth1, Plpp2, Kcna2, Enc1, Ndfip1, Txndc12, Lcat, Cd14, Itm2c, Srsf11, Ndufs7, Sptbn1, Vps25, Hprt1, Ndufaf8, Pgrmc1, Akt1, Phlda3, Tpt1, Erlin1, Mgat4b, Mal2,
Ndufb10, Gclc, Gars1, Insig2, Myh9, Cd63, Itih3, Ldha, Maob, Btbd2, Cdh1, Guk1, Nlgn2, Tmem43, Fcf1, Snrpel1, Canx, Sult1a1, Cp, Apoa1, Cxxc5, Sub1, Pdlim1, Usp14, Ubl3,
Tram1, Ctdsp1, Slc39a4, Psme1, Mtarc2, Rhoc, Rarres2, Adi1, Rbbp7, Gstm1, Ces1c, C2, Cpb2, Vdac3, Lhpp, Pttg1ip, Tsen34, Cdipt, Npm1, S100a16, Acsl4, Atp5f1a, Cideb, Atp5po, Wfdc2,
Ltap1, Tceal9, Abcb11, Amfr, Glul, Vtn, Ebpl, Ak3, Suclg1, Rack1, Eif2s1, Trappc5, Hadh, Hsd17b6, Hexa, Akr7a3, Ube2r2, Wdr13, Serpinb9, Npc2, Mif, Acta1, Adtrp, Shfl, Ndufb5,
Tmem50a, C9, Lage3, Slc25a3, Ccz1, Nsdhl, Xpo7, Ap3m1, Psmb10, Sft2d2, Tsc22d1, Ywhah, Pon2, Copz1, Tmem176a, C3, Rpl29, Dync1i2, Hcfc1r1, Yipf1, Alad, Cr1l, Apoe, Stx4, Eif3h,
Gstp1, Arf5, Hp, Sod2, Proc, Fbl, Pyroxd2, Agrn, Tagln2, Pitpnb, Sec11a, Trap1, Cfl1, Psmc2, Dram2, Mrpl41, Mgat1, Creg1, Copb2, Plat, Rps8, Mrps7, Slc22a18, Eef2, Serpina3m,
Serpina3c, Myadm, Fam98a, Alg5, Itpa, Ppdpf, LOC100910973, Uqcrh, Dcakd, Manba, Urah, Clns1a

Gene list: 44'-Methylenedianiline-296 uM in DMSO-Rat-Primary rat hepatocytes-1d
